# Filgotinib_COLO 205

Organism: Homo sapiens
Source: Harmonizome dataset Tahoe Therapeutics Tahoe 100M Perturbation Atlas
Set type: drug perturbation
Association: gene-drug perturbation associations by differential expression of gene following drug perturbation
Measurement: gene expression by RNA-seq

Filgotinib perturbation in COLO 205 cell line (Tahoe Therapeutics)

Increased expression (100):
ITGA6 C6orf132 SNTB1 SPATA13 MACC1 RUNX1 ZMYND8 ABHD2 SPTBN1 SLC12A2 SYNE2 BTBD9 NCKAP5 RNF43 DSPP PHF3 MYO1E SERINC5 B4GALT5 NAALADL2 LRCH1 STK24 MACF1 B2M MAN1A1
GPRC5A ZKSCAN1 ELF3 USP54 RHOBTB3 H1-0 TXNIP CPEB4 CTNND1 N4BP2L2 EPS8 SORBS1 DSCAM ETNK1 EPHB2 ADD3 YAP1 PTBP3 NRIP1 TMEM62 FOXP1 APP ERC2 PLCB1 ARHGAP5
MEIS2 DNAJC15 YWHAZ ARHGAP26 PDE4D MYH9 OARD1 PARP4 BCL2L1 PATJ PAN3 MBNL2 LRBA ERBIN BICRAL MECOM PRSS3 ETV6 SPRED1 ARHGAP32 LIMA1 AOPEP MSI2 TMC5 ZBTB20
FAT1 KLF3 AKAP13 ST14 ABLIM1 EHF STAT3 PGK1 TJP2 ANXA4 IL20RA ANXA11 PCCA CAMK2D CREB3L2 VCL LOC102724023 NKD1 RASSF6 RABGAP1L CD46 SPATS2L NEBL IQGAP1 FMN1

Decreased expression (100):
- INTS6 (integrator complex subunit 6)
- TPT1 (tumor protein, translationally-controlled 1)
- PLSCR2 (phospholipid scramblase 2)
- RNF213 (ring finger protein 213)
- FNDC3B (fibronectin type III domain containing 3B)
- LCN2 (lipocalin 2)
- SQSTM1 (sequestosome 1)
- CYP3A5 (cytochrome P450 family 3 subfamily A member 5)
- STS (steroid sulfatase)
- ZSWIM6 (zinc finger SWIM-type containing 6)
- P4HB (prolyl 4-hydroxylase subunit beta)
- HSPA5 (heat shock protein family A (Hsp70) member 5)
- RPS6 (ribosomal protein S6)
- ERN1 (endoplasmic reticulum to nucleus signaling 1)
- EGR1 (early growth response 1)
- EXT1 (exostosin glycosyltransferase 1)
- RIGI (RNA sensor RIG-I)
- GBE1 (1,4-alpha-glucan branching enzyme 1)
- NDRG1 (N-myc downstream regulated 1)
- NABP1 (nucleic acid binding protein 1)
- DNAJC3 (DnaJ heat shock protein family (Hsp40) member C3)
- RSAD2 (radical S-adenosyl methionine domain containing 2)
- HCN1 (hyperpolarization activated cyclic nucleotide gated potassium channel 1)
- OAS2 (2'-5'-oligoadenylate synthetase 2)
- RPL23 (ribosomal protein L23)
- RPL35A (ribosomal protein L35a)
- SLC16A3 (solute carrier family 16 member 3)
- RPL37A (ribosomal protein L37a)
- MORF4L2 (mortality factor 4 like 2)
- RPL12 (ribosomal protein L12)
- HSP90AA1 (heat shock protein 90 alpha family class A member 1)
- HM13 (histocompatibility minor 13)
- SEC31A (SEC31 homolog A, COPII component)
- HMGCS1 (3-hydroxy-3-methylglutaryl-CoA synthase 1)
- FTL (ferritin light chain)
- ARIH1 (ariadne RBR E3 ubiquitin protein ligase 1)
- SDCBP (syndecan binding protein)
- UGDH (UDP-glucose 6-dehydrogenase)
- EIF2AK3 (eukaryotic translation initiation factor 2 alpha kinase 3)
- RPS8 (ribosomal protein S8)
- RPL19 (ribosomal protein L19)
- HOMER1 (homer scaffold protein 1)
- DDX60 (DExD/H-box helicase 60)
- RAB7A (RAB7A, member RAS oncogene family)
- HNRNPA2B1 (heterogeneous nuclear ribonucleoprotein A2/B1)
- GK (glycerol kinase)
- IRF1 (interferon regulatory factor 1)
- TM4SF19 (transmembrane 4 L six family member 19)
- AHI1 (Abelson helper integration site 1)
- PMM2 (phosphomannomutase 2)
- DDX60L (DExD/H-box 60 like)
- RPS12 (ribosomal protein S12)
- RPL28 (ribosomal protein L28)
- FOSB (FosB proto-oncogene, AP-1 transcription factor subunit)
- RPLP2 (ribosomal protein lateral stalk subunit P2)
- ANXA1 (annexin A1)
- RPL31 (ribosomal protein L31)
- TLE4 (TLE family member 4, transcriptional corepressor)
- FUS (FUS DNA/RNA binding protein)
- RPL34 (ribosomal protein L34)
- FBXO39 (F-box protein 39)
- RPS17 (ribosomal protein S17)
- RAB2A (RAB2A, member RAS oncogene family)
- SLC2A1 (solute carrier family 2 member 1)
- DDIT3 (DNA damage inducible transcript 3)
- TOP1 (DNA topoisomerase I)
- IFRD1 (interferon related developmental regulator 1)
- RPLP1 (ribosomal protein lateral stalk subunit P1)
- GOLGA4 (golgin A4)
- HNRNPH1 (heterogeneous nuclear ribonucleoprotein H1)
- PABPC1 (poly(A) binding protein cytoplasmic 1)
- UBAP2 (ubiquitin associated protein 2)
- DNAJA1 (DnaJ heat shock protein family (Hsp40) member A1)
- RPS27A (ribosomal protein S27a)
- ADM (adrenomedullin)
- RPL8 (ribosomal protein L8)
- GOSR2 (golgi SNAP receptor complex member 2)
- CALU (calumenin)
- TMSB10 (thymosin beta 10)
- ZHX2 (zinc fingers and homeoboxes 2)
- KYNU (kynureninase)
- RPS19 (ribosomal protein S19)
- TSHZ2 (teashirt zinc finger homeobox 2)
- RPL26 (ribosomal protein L26)
- RPL13A (ribosomal protein L13a)
- DSCAML1 (DS cell adhesion molecule like 1)
- RPL9 (ribosomal protein L9)
- NPM1 (nucleophosmin 1)
- AREG (amphiregulin)
- ATF4 (activating transcription factor 4)
- DUSP10 (dual specificity phosphatase 10)
- RPS20 (ribosomal protein S20)
- LARP4B (La ribonucleoprotein 4B)
- RPS3 (ribosomal protein S3)
- S100A9 (S100 calcium binding protein A9)
- RPS25 (ribosomal protein S25)
- WNT2B (Wnt family member 2B)
- ZCCHC7 (zinc finger CCHC-type containing 7)
- KDM4B (lysine demethylase 4B)
- PPP1R10 (protein phosphatase 1 regulatory subunit 10)
